Organism: Homo sapiens
Source: Harmonizome dataset CM4AI KOLF21J CRISPRi Gene Perturbation Atlas
Set type: gene perturbation
Association: gene-gene perturbation associations by differential expression of gene A following perturbation of gene B
Measurement: gene expression by RNA-seq

Increased expression (212):
NYAP2, KCNJ4, PAX4, EPHX4, PRL, XCL1, NUGGC, ALPK2, FAM221B, STRA8, TMEM100, GSTM5, ASB15, SLC6A7, SLC5A1, OR52H1, GNLY, BTK, TM4SF1, SLC25A41, SH2D6, ADAMTSL2, TPSD1, TNFSF4, CYP4A22,
KIAA1755, FGF7, RNASE6, KRTAP12-2, FAM81B, EN1, VPREB3, SPACA3, GRP, DRP2, RPL3L, FSCN2, DPPA3, DLL4, COPZ2, LONRF3, BFSP2, THSD1, LOXL4, LAPTM5, PNMA6F, CEACAM8, TSPAN1, MROH5, OR10AG1,
FGFBP2, FAM131C, LRRC3C, SAA4, C7orf57, STX11, MGAT4D, WASH8P, TEX55, DEFB131B, MSANTD5, ERVW-1, OTOS, AVPR1A, PNLIPRP1, VGLL2, TACR2, CELA2A, NR1I3, TEX101, RAB44, ELAVL4, USH1G, ERLN, P2RY8,
PLVAP, GPR75, MSX2, OR2AT4, NR0B1, EXOC3L1, OR2L2, C1QTNF9, ADGRG1, NHLRC4, OVOL3, HAPLN2, CXCL16, COX4I2, AHSG, GP2, SLC6A13, NPBWR1, POU2AF1, DRD2, C2CD4B, MUC13, IL40, COMP, AKNAD1,
C11orf16, SERINC4, DNTT, UBQLNL, GSTT2B, C11orf91, AQP6, OR9A4, EMX2, SLC52A1, NRIP2, ANKS4B, TEX12, C1orf105, FAIM2, KCNA1, KCNA2, KCNA5, LAMB4, SMPD1, GJC2, NYX, PSG4, SLC38A3, HLA-DQA1,
PTPN20, NT5DC4, PNLIP, GPR61, ZIM2, CTSF, ADCY4, BTG4, BANK1, ZMYND15, DUOXA1, ANKRD2, PIK3R6, TRPM5, NOS2, COL22A1, C9orf57, KCNJ15, SLITRK1, FUT6, RORC, KCNC2, POTEF, GPRC5D, AGBL4,
APOH, WDFY4, GRAPL, FNDC8, SDSL, RNFT1, RIMKLA, FAHD1, PTER, BSDC1, PCGF6, EZR, NPL, MAP3K4, TACC2, CFAP36, PPP1R10, EEPD1, DOCK9, TMOD4, HGD, RGPD6, LINC02798, DRD4, LINC02762,
PSMC6, PDXDC1, TEX29, SLA2, ROBO1, GJA1, TOR1B, NSMCE1, SYTL5, DENND2B, ATG101, SNX22, TM7SF3, BANF1, CREM, ANXA1, IRAG2, PAGE4, JPT1, PRKRIP1, SPOUT1, DDRGK1, SNX17, NEK8, ARPC1B,
RNF19B, CENPN, POLE4, HYCC1, CALU, LYPD3, MTERF1, PARD6B, DNAJA4, COX8A, RSRC1, ERCC5

Decreased expression (84):
TMEM255A, GCOM1, CYP2C18, BTNL8, RSPH6A, RGS11, GPR22, DEFB134, PTCRA, PTK6, TPPP, RHEB, ZFP57, HTR6, CXCL14, EBI3, ELFN2, ST6GALNAC1, SLC25A34, POU2AF3, TTLL13, PDZRN4, MYOT, TEX19, RSPH14,
LYL1, ALDH3B1, APOBEC3B, LMNTD2, TAS2R30, SH2D5, MGAT4C, KIAA1143, RAB4A, SLC26A5, CDH12, PFKL, MOK, GPR63, OAZ1, KLF15, FGFR2, ZC3H11A, NCCRP1, KCNH1, ABCC10, MDM2, FSIP2, EIF3J, SP140L,
PYCR1, ATP5F1B, DIPK1A, FAM193A, BBS12, THOC2, WWP1, SEC14L1, CCDC7, XPO4, ATG4A, ZC3H3, CLCN1, ASMT, JTB, SLC9B2, WFDC2, MTFMT, AMIGO2, ANAPC13, RMDN1, FAT1, ISCU, SLC16A2, ZNF614,
IFT52, CA8, ANKS3, PSD3, ECT2L, CMKLR2, NSD2, DIP2B, H2AX

Set: RHBDF1
rhomboid 5 homolog 1 (Drosophila).  (NCBI Entrez Gene Database, 64285)
